Organism: Homo sapiens
Source: Enrichr library LINCS L1000 Chem Pert Consensus Sigs
Set type: genes differentially expressed after treatment with a drug or compound
Resource: https://maayanlab.cloud/sigcom-lincs/#/Download

Up-regulated or higher (243):
TOX3, STOM, CAMKK2, SLC22A1, GLCE, ASAH1, CIAO3, PLAU, IER2, TACSTD2, CDC25A, OSR2, ITIH3, DDX10, BLNK, ZBTB16, CHN1, CST5, CDK19, RPS26, SELENOP, ZEB1, TFAP2C, CRK, HHEX,
HOXA5, IRS2, CLU, FANCI, NT5E, ASPM, PGAM1, EFNA1, GRB7, SPOCK1, AFM, RAP2C, MRPS16, C5, ZBTB38, AQP1, GLA, PLG, SNAP29, MFAP5, ANGPTL3, AZGP1, OAZ3, MAN2B1, DHTKD1,
LAMP2, DNAJA3, TATDN2, ACSM3, CYP1B1, GLIPR1, BTG2, PLA2G4C, ATP1A1, ZKSCAN1, PAWR, ORC1, SFRP1, DUSP1, ALCAM, NVL, ITIH1, CWH43, RANBP1, PTGIS, HSD17B6, SYT1, SIK1, PDE9A, HPX,
HRG, HEPH, S100A2, KMO, MGP, DEFB1, PLPP1, GALNT7, DNMBP, GJA1, TGFBR3, AGTR1, DST, MMP10, PLA2G7, SPAG6, ISG15, LAMP3, MALL, OAS2, PRR15L, ARHGAP29, VAMP7, DUSP5, VANGL1,
UGT2B4, CEACAM6, ID3, CYP4B1, GUCY1A1, CD9, CRKL, IL18, BTG1, AREG, APOD, TCL1A, GOLM1, MAP7, MERTK, SCGB2A2, SNAP25, MTUS1, OAS3, EAF2, SLC26A2, SGMS1, BASP1, TMPRSS2, LRIG1,
OAS1, MBNL2, GNG12, TNC, CENPE, MYO1D, ABCC4, DBI, SHROOM2, NFIB, ODC1, EDRF1, GADD45G, CRISP3, SLC25A5, FGF13, NAGK, GRB14, ISG20, ISG20L2, AMMECR1, CLDN1, C4BPA, BIK, TRIM14,
CYP2C8, TARBP1, FABP1, SORL1, KLK3, NFKB2, CRYBG1, BCAS4, SLC38A10, LMO2, ZFP36L2, CADPS2, TNFSF10, FGG, UBE2A, NGRN, COL4A5, ST6GAL1, SERPIND1, CD59, TDO2, GREM1, KANK1, EPHA3, NUP85,
CREB3L2, HTATIP2, EFNA4, UBE2G2, NR2F2, CNN3, ADIRF, AQP3, NOC3L, ZNF395, VPREB3, ACO2, SMAD1, SERPINC1, GADD45B, CAST, CYP4A11, TGFBR2, CHMP6, SLC27A2, PLPPR1, FGB, CTBP2, MAN2A1, IFI44L,
PPP3CA, PBX3, TCIM, APLP2, SHC1, PRKCH, PID1, F2RL1, RTL8C, LITAF, HMGB3, CCL19, MB, APOC3, HERC5, CTPS1, FUCA1, KRT15, CDC25B, RPN2, CADM1, CNOT4, SLC15A2, KRT81, GPSM2,
PLA2G15, COMT, C9, IGF1, KLF11, CDK2, ATP10D, MSMB, ERAP1, FRY, TFR2, KYNU, MITF, VTN, MX1, PRC1, DCXR, PDE4B

Down-regulated or lower (247):
SLA, KDM5D, KLF9, PNMA1, DOK5, RBM25, NSG1, AOC1, HLA-DMA, KYAT3, TOX, SAMSN1, MYRF, SCD5, PDLIM1, BDH2, CHCHD7, TECR, MUC16, PGGHG, CHAC1, MT1M, FPR1, SULT1A1, STC2,
MGAM, PNMA2, P2RY14, PKNOX2, DHRS2, ACAA2, EPS8L2, AKAP12, FABP7, APH1A, RASGRP1, ADD3, CHST2, ITM2A, MMP7, ALOX5AP, SPOCK2, ANK2, PTX3, HMOX1, SLC35G2, SLC67A1, LPL, TNFAIP6, KAZN,
SLC7A1, CHI3L1, EVI2A, RGS4, FAR2, PTPRE, CHEK1, ITGAE, GPRC5B, GALNT6, ATP5F1D, BEX1, CSF1, TCEA2, CHPT1, LYZ, SLC25A36, RBP4, MINK1, ANXA6, COL9A2, LCN2, RNF128, RPA3, RBP1,
SERPINA1, DZIP1, CKLF, SLC11A2, RPL36, PLEKHJ1, FUT8, MT1F, ID4, VPS4B, RNF167, GALNT12, SPRY2, ASS1, SNX4, RRBP1, HACD3, DDHD2, FOXG1, EIF1AY, CYBA, NDEL1, CAP2, DLK1, PARP2,
NMU, HGSNAT, BHLHE41, SRSF5, ACP6, ZIC1, CRISPLD2, SDCBP, COL6A3, S100A12, FBN2, LGALS3BP, SLC18A2, THYN1, BCL2A1, N4BP2L2, RETREG1, LPAR6, GPER1, MME, SGK1, HAS2, REG1A, ATP9A, C5AR1,
HMG20B, JUND, HMGN3, BECN1, PCSK5, S100P, R3HDM4, PSTPIP2, CLEC7A, IFRD1, QPRT, COL6A1, DNM1, GPM6B, KIT, DLC1, MUC5B, CTSE, COL9A3, HNRNPH1, CXCL8, RGS2, TCF7, PCSK2, PRKCA,
BTN3A3, MKNK2, PDE4A, RHOBTB3, AACS, PGAP2, G0S2, CDH2, OXSR1, KRT14, ATP11B, PLVAP, PENK, RPS4Y1, KCTD14, HACD1, METRN, PTPRC, CCL20, ADGRL2, ABAT, FCGBP, SLC17A6, WIF1, RGS1,
FTH1, NCK2, MCAM, GNAS, MUC5AC, LCP2, TCEAL2, MSN, ALOX5, EFHD2, RNASET2, SV2A, HAPLN1, PTPRN2, PDGFRA, ZSCAN18, CHI3L2, LIPF, S100B, GPX3, MOXD1, PLAUR, TAF15, NELL2, IFITM3,
COL6A2, LSP1, MLF1, MPPED2, PEG3, AKAP8, PPP2R2B, ABHD4, FBXO9, WTAP, NPTX2, CD3D, NR3C1, FKBP1B, SCG5, LYPD1, TWIST1, MAGED1, LGALS8, CLEC2B, PLBD1, OSBPL1A, NRIP3, CX3CL1, NRCAM,
PSMB8, STX1A, GPX4, ISYNA1, CLIP3, MNT, ARHGEF40, CHMP4A, SST, ICAM1, GOLGA8H, EFHC1, NME5, IGFBP3, SLC2A3, SOBP, ANXA1, MMP2, FSTL1, COL2A1, PRKCI, PPARD

Gene set: SA-1938757
